Organism: Homo sapiens
Source: Harmonizome dataset Carcinogenome Chemical Perturbation Carcinogenicity Signatures
Set type: small molecule perturbation
Association: gene-small molecule perturbation associations by differential expression of gene following small molecule perturbation
Measurement: gene expression by L1000 assay

Increased expression (56):
E2F2 LCN2 SSBP2 PACSIN3 CIAO3 MAP3K4 GNAI1 ANO1 ST3GAL5 MINDY1 GPATCH8 EPHB2 MNAT1 MYLK ADRB2 RRAGA DDX42 STIMATE INPP4B SMARCD2 UBQLN2 CHMP6 CEP57 KCNK1 HERC6
PHKA1 CLPX NOTCH1 ZNF750 TNFRSF8 ADAT1 CYP1A1 USP18 SERPINB3 MAGEA4 SERPINB13 GATA2 NT5DC2 AARS1 BACE2 ALDOC P2RY2 KLHL1 NRTN PAX9 BMAL2 PRR15L ZSCAN2 SMR3B LRIG2
DGCR6L RPAP3 IKBKE KIF25 TRAPPC11 ATG4A

Decreased expression (32):
- HSD17B11 (hydroxysteroid 17-beta dehydrogenase 11)
- CCNB2 (cyclin B2)
- PLK1 (polo like kinase 1)
- TLCD3A (TLC domain containing 3A)
- UGDH (UDP-glucose 6-dehydrogenase)
- PCNA (proliferating cell nuclear antigen)
- TARBP1 (tRNA guanosine 2 -O-methyltransferase TARBP1)
- TXNDC9 (thioredoxin domain containing 9)
- GNAS (GNAS complex locus)
- MRPS2 (mitochondrial ribosomal protein S2)
- CDC20 (cell division cycle 20)
- SCAND1 (SCAN domain containing 1)
- NGRN (neugrin, neurite outgrowth associated)
- SLC25A13 (solute carrier family 25 member 13)
- TM9SF3 (transmembrane 9 superfamily member 3)
- MAPK13 (mitogen-activated protein kinase 13)
- TOR1A (torsin family 1 member A)
- SLC35F2 (solute carrier family 35 member F2)
- CRELD2 (CRELD disulfide isomerase 2)
- NUP93 (nucleoporin 93)
- CDKN1B (cyclin dependent kinase inhibitor 1B)
- EBNA1BP2 (EBNA1 binding protein 2)
- SMNDC1 (survival motor neuron domain containing 1)
- GLOD4 (glyoxalase domain containing 4)
- LSM6 (LSM6 homolog, U6 small nuclear RNA and mRNA degradation associated)
- CHIC2 (cysteine rich hydrophobic domain 2)
- SPAG4 (sperm associated antigen 4)
- ASAH1 (N-acylsphingosine amidohydrolase 1)
- DSG2 (desmoglein 2)
- THBS2 (thrombospondin 2)
- XPNPEP1 (X-prolyl aminopeptidase 1)
- DECR1 (2,4-dienoyl-CoA reductase 1)

Set: CRCGN013_HEPG2_24H:A06
DMSO perturbation at 24 h in HEPG2 (Carcinogenome)
